# L4-L6 Dorsal Ganglia Axotomy GSE132382 1

Organism: Mus musculus
Source: Enrichr library RNAseq Automatic GEO Signatures Mouse
Set type: genes differentially expressed between conditions of a GEO RNA-seq study

Up-regulated or higher (250):
Abca1, Acbd4, Acot1, Acp3, Acss1, Adgrg1, Agpat4, Angel1, Angptl4, Ankrd34a, Ankrd35, Apoc1, Aqp1, Aqp2, Aqp5, Arfip2, Arhgap22, Arl4d, Dok1, Atf4, Atp1a2, Atp1b3, Avpi1, B3gnt2, B630019K06Rik,
Bex4, Bhlha9, Blvrb, C3, Cadm1, Calcb, Card11, Carhsp1, Catsperg1, Ccr7, Cd24a, Cd28, Cd300lg, Cd55, Cd81, Cd82, Cd9, Cdc42ep1, Cdkn1a, Cfap100, Chst3, Cib2, Cnn2, Cnn3, Cntfr,
Coro1b, Cox7a1, Cpeb1, Cpt2, Creb3l1, Crip1, Csrp1, Ctsl, Cyp2d22, Ddit4, Dusp26, Dusp5, Eef2, Egfl7, Ehbp1l1, Ehd2, Eng, Entrep1, F11r, F3, Fads1, Fam110b, Fam89a, Fbp2, Flywch2,
Fscn1, Fstl3, Fth1, Glul, Gm13889, Gm20605, Gm5559, Gpd1, Gper1, Gpr146, Gpr162, Gramd4, Grina, Gvin1, H1f0, H2-K1, H2-M11, H2-Q4, H2-T23, H3f3b, Hexa, Hexim2, Hmg20b, Hmga1, Hmox1,
Hrct1, Hrh3, Hs6st1, Hspa1a, Hspa2, Id1, Ier3, Ier5, Igfbp4, Ighg2c, Il25, Inmt, Irf1, Irf2bpl, Klf3, Klf6, Kmt2e, Lad1, Lama5, Lbh, Lcat, Litaf, Loxl1, Lrrc10b, Lrrc31,
Lrrc32, Lrrn1, Lxn, Ly6a, Ly6a2, Ly86, Mab21l3, Map1lc3b, Mcfd2, Meox1, Micu1, Mmp28, Mrgpra2b, Mrgprx1, Mvp, Mylip, Nccrp1, Ndst1, Ndufv3, Nkx1-2, Nrarp, Nrn1, Oas1c, Id3, Pacsin1,
Pag1, Patj, Pcbp3, Pdgfrb, Pdlim4, Phlda3, Phyhd1, Pipox, Pkig, Ppp1r18, Prkar2b, Prnp, Prrt1, Ptges, Ptgr1, Ptp4a3, Pwwp2b, Pxn, Rab20, Rara, Rarres2, Rasl11b, Rdh5, Rem2, Rgs3,
Rgs4, Rhbdf1, Rhbdf2, Rhoc, Rhov, Zfp36, Rnf181, Rnf19a, Rorc, Rras, Rsad2, S100a4, Saraf, Sat1, Scd3, Scg3, Schip1, Sdc4, Sdcbp, Sema4d, Sertad4, Shpk, Shtn1, Slc25a34, Slc29a1,
Slc2a1, Slc45a3, Smyd1, Smyd3, Snx7, Socs2, Sorbs3, Sox18, Sox4, Spata13, Spef1l, Sqstm1, Stac, Stac2, Stard13, Ston1, Synpo, Tbc1d22a, Tbxa2r, Tceal5, Tekt3, Tent5b, Tgm2, Tgtp1, Thrsp,
Tinagl1, Tle3, Tmbim1, Tnfaip2, Tpd52, Tram1l1, Trpc3, Ttc1, Tuba1c, Tubb2b, Txnip, Ubc, Wdr45, Xtbd1, Ypel3, Zbtb42, Zbtb7b, Zcchc24, Zfp217, Zfp36l1, Zfp36l2, Zfp385b, Zfp608, Zfp750, Zmynd8

Down-regulated or lower (250):
2610008E11Rik, A430005L14Rik, Abca9, Abt1, Adamts5, Ago1, Ahctf1, Alg10, Amer3, Arhgef26, Arrdc3, Atxn7, AU019823, Axin1, B3gnt5, Birc6, Bmi1, Bptf, Brd1, Brd2, Brd3, Brpf3, Casd1, Cbx8, Ccdc117,
Ccdc71l, Ccng2, Ccnj, Cdan1, Cdh15, Cdk13, Cdkn2aip, Cdyl2, Cep192, Cep350, Cggbp1, Chd1, Clcn4, Cmtm5, Cnot6, Cnot6l, Col14a1, Cramp1, Crebbp, Ctcf, Ctdp1, Ddx21, Dennd11, Dennd4c, Dhx33,
Dido1, Dmxl1, Dock9, Dph3, Dusp3, Edrf1, Elf2, Endog, Ep300, Ep400, Epc1, Epc2, Fabp7, Fjx1, Flcn, Fnip2, Foxn2, Gask1b, Gatm, Gja1, Gm15429, Gtf3c4, Gxylt1, Hipk3, Hmgb1,
Hnrnph1, Hus1, Iba57, Idh1, Ier5l, Ing1, Ing2, Ing5, Ino80, Ints6, Ipmk, Isg20l2, Itih5, Jade1, Jade2, Jag1, Jakmip3, Kcnk18, Kdm3b, Kdm4c, Kif13a, Klhl18, Klhl42, Kmt2a, Kmt5b,
Lancl2, Lemd3, Lgr5, Lrrc75b, Lrrtm1, Maml1, Mcmbp, Med13, Mettl9, Mex3b, Mex3d, Mier1, Mier3, Mnt, Msl2, Natd1, Nbn, Ndnf, Nr2f1, Nr2f2, Nup160, Nup188, P3h1, P3h3, Pan3,
Papolg, Patl1, Pde7b, Pdik1l, Peg3, Phf13, Phf3, Phgdh, Phip, Pkn2, Plpp5, Pofut4, Pogz, Ppm1d, Ppp4r3a, Pprc1, Prr12, Pus7, Pus7l, Pwwp2a, Rcor3, Rdh10, Resf1, Rest, Rnf138,
Rnpepl1, Rrm2b, Rsf1, Runx2, Setd1b, Setd2, Setx, Shroom2, Sin3a, Sirt1, Slc30a1, Slitrk2, Slx4, Smarcad1, Smo, Sostdc1, Sp1, Sp4, Sprn, Srf, Srsf7, Stab1, Stk35, Styx-ps, Syncrip,
Taf5, Taf5l, Taf9b, Tdg, Tent4a, Tent4b, Tgfb1i1, Tmed1, Tmtc3, Tnr, Tnrc6c, Topors, Trim33, Trip6, Ttyh1, Txndc11, Ubiad1, Ubn1, Ubn2, Ubtf, Ugt1a6a, Ulk2, Usf3, Usp1, Usp36,
Usp42, Vldlr, Vps13a, Wdr5, Wdr82, Xrn1, Yy1, Zbtb14, Zbtb39, Zbtb41, Zbtb5, Zc3hav1l, Zfp111, Zfp12, Zfp142, Zfp235, Zfp263, Zfp267, Zfp273, Zfp276, Zfp282, Zfp319, Zfp322a, Zfp334, Zfp354c,
Zfp398, Zfp420, Zfp433, Zfp46, Zfp472, Zfp568, Zfp628, Zfp646, Zfp672, Zfp719, Zfp746, Zfp788, Zfp790, Zfp84, Zfp850, Zfp866, Zfp868, Zfp948, Zfx, Zik1, Zscan21, Zscan25, Zswim3, Zxdb, Zxdc

Study: GSE132382
